bretylium
Homo sapiens, Harmonizome dataset LINCS L1000 CMAP Chemical Perturbation Consensus Signatures

Set type: small molecule perturbation
Association: gene-small molecule associations by differential expression of gene following small molecule perturbation
Measurement: gene expression by L1000 assay

Increased expression (4):
CASK, GNA11, UBQLN2, CD14

Decreased expression (5):
HMG20B, CANT1, XIC, MFSD12, SLC44A1
